Organism: Homo sapiens
Source: Harmonizome dataset LINCS L1000 CMAP Signatures of Differentially Expressed Genes for Small Molecules
Set type: small molecule perturbation
Association: gene-small molecule associations by differential expression of gene following small molecule perturbation
Measurement: gene expression by L1000 assay

Increased expression (73):
PLA2G4C, CLGN, FKBP1B, SEL1L3, ADGRG2, PHGDH, IL6ST, SNAP25, MAP1LC3B, RPL37A, PTPRK, KRT23, TSC22D3, CEACAM1, TUBB2B, BNIP3, GGH, AKR1C2, PTN, CA11, DDX3Y, CBLB, TFPI2, RCAN1, CLDN10,
LCN2, C6orf62, STOM, 1060P11.3, IFI6, SELENOP, AKR1C1, RBP1, PLA1A, ASNS, GAS6, ENPP4, BCL2, ARMCX2, SCGB2A1, PYCARD, ASS1, ABCB1, CCN2, CLCN4, BEX1, SLC7A11, CEP15, SLC15A2, MAGED2,
HOMER2, DDX17, PLEK, STMN2, MATN2, SCGB1D2, WASF3, CREG1, TNFRSF21, STAP2, SAT1, AZGP1, RPS4Y1, FZD10, OLFM1, WIPI1, RAB4A, PIP, FBLN2, EMX2, ST6GAL1, CCNG1, QPRT

Decreased expression (68):
ANXA1 AREG ATF5 CDC25A CDC45 CHST2 COX6B1 CTNND1 CXCL9 DPYD EGR2 EREG EXOSC4 F12 FEN1 FOSL1 FXYD5 GAPDH GPRC5A HBE1 HIC2 HIRA HSPA14 INPP4B KCTD12
KLF4 KRT18 LDHB LMNB1 MAFB MAGEA3 MAGEA6 MAGEB2 MCM10 MRPL16 MTPAP MYOF NOP16 PAICS PARP2 PDSS1 PFKP PLBD1 PLN POLE2 POLR2I POSTN PRPF19 PTGS2 RAD23B
RANBP1 RCC1 RGS2 RPP38 S100A10 SDF2L1 SERPINB5 SLC19A1 SLC43A3 SLC7A7 SNX10 SOX11 SPARC TIMM13 TMEM158 TMEM176B TPR UFD1

Gene list: BRD-K12502280_TG-101348_HT29_24_h_1.11_um
